# BRD-K53423944_6-[4-(3-chlorophenyl)piperazin-1-yl]-3-cyclohexylpyrimidine-2,4(1H,3H)-dione_VCAP_24.0_h_10.0_um

Organism: Homo sapiens
Source: Harmonizome dataset LINCS L1000 CMAP Signatures of Differentially Expressed Genes for Small Molecules
Set type: small molecule perturbation
Association: gene-small molecule associations by differential expression of gene following small molecule perturbation
Measurement: gene expression by L1000 assay

Increased expression (70):
1060P11.3, ALDOC, ANXA6, APOD, AREG, ATP1B1, AURKA, AUTS2, AZGP1, BCL2A1, CAPG, CCNG2, CD24, CDKN1A, CENPN, CLEC2B, CLEC3B, COL9A3, CSGALNACT2, DDIT4, EFHD1, EMP2, EREG, EZH2, FERMT2,
G0S2, GLA, GPM6B, GPR137B, HSPA13, ID4, IDI1, IL7R, KLHL7, KLRB1, KRT14, KRT15, LTF, LUM, MARCKSL1, MGLL, NEBL, NIBAN1, NTAN1, OLFM4, PCDH9, PFKFB3, PLK1, PLPP3, PROM1,
PTGER4, PTN, RAC1, RRAGC, RYBP, S100A8, SCGB2A2, SCUBE2, SDC4, SLC11A2, SOX4, SPARC, STMN1, TFPI, TSC22D3, TUBB2A, TXNIP, UBE2C, UGDH, VTCN1

Decreased expression (72):
SCCPDH, TLCD3A, ADGRE5, CCDC85B, FOLR1, C1RL, SPON1, COA4, ETFB, PON2, CTSE, DNPH1, IRS2, MTA1, PRKDC, FXYD3, LAMA3, AHCY, CD55, COA3, PSPH, MGST2, UBE3C, TGM2, EIF5A,
MRPS16, ALDH3A1, EMG1, ABCB6, PUS7, SFXN1, FAM216A, ST7, PLAC8, SEL1L3, IFI44L, TIMM9, TBC1D9B, TCTA, RXYLT1, MYC, CP, NME1, HPN, ZNF451, NIPSNAP1, TESC, RNF128, NR4A2, THTPA,
SPATA20, MRPL12, ELOVL6, KRT13, ABCC3, RSL1D1, CLDN10, NHP2, CBR1, MRPL57, IMPDH2, HSPD1, EPRS1, RPRD1A, SUCLG2, TPI1, CD47, TRIM16, GOLGA8A, ETNK1, MSLN, AOPEP
